Organism: Mus musculus
Source: Enrichr library Gene Perturbations from GEO
Set type: genes differentially expressed after knockdown, knockout, mutation or overexpression of the named gene
Resource: http://www.ncbi.nlm.nih.gov/geo/

Up-regulated or higher (299):
Prpf8, Tomm20, Selenop, Spink1, Ftl2-ps, Gstp1, BC031181, Lyz1, Ctsc, Ctss, Gpc3, Itgb2, Ctsl, Arhgdib, Prg2, Stfa3, Ndufs5, Cdh1, H2-Q10, Ddx3x, Ca7, Cox5a, H2bc4, Rpl36al, Morf4l2,
Itih3, Psmb4, GM3601, Ftl1, Hint1, Gpi1, Copz1, Ear2, Pdia5, BC094435, Cfi, H19, Tuba4a, Gm9790, Gm5643, Eif4a1, Prtn3, Fkbp1a, Hbb-y, Ppa1, Pzp2, Set, Ctnnb1, Glud1, Mgst1,
Naca, Ppid, Atp5f1b, Hbb-b1, Snrpa1, Igtp, Itih4, Gc, Eif3g, Neat1, Anxa2, Cd302, Slc25a5, Clu, Lcp1, Ostc, Fgg, Ear12, Gm8096, Pgrmc1, Cdk8, Serpind1, Gm4076, Psat1, Lyar,
Vim, Tmcc2, Cxcl1, Actb, Rps6ka1, H2az1, Tmem176a, Pgd, Psph, Phgdh, Peg3, Prdx1, Fdps, Rpl11, Fabp5, Camp, Fn1, Anxa1, C3, Sqle, Rpn1, Hsph1, Hmox1, Mpeg1, Ppib,
Epx, Pgam1, Psap, Hc, Mif, Ebp, 3000002C10Rik, Ap3s1, Lrrc59, Pfdn4, Tmco1, Nme2, Hamp, Dbi, Atp5pb, Igf2, Errfi1, Serpina1b, Slc40a1, Idh1, Bex4, Bex2, Nsfl1c, Srp14, Hsp90aa1,
Ddt, RAB1, Tmed2, B2m, Strap, Rpl7a, Hp, Eif4g2, Uba52, S100a8, Xbp1, Wfdc21, Dlk1, Cycs, Serpinf2, Tmem176b, Rnf128, Sumo2, Actg1, Atp6v0c, Grhpr, Cd52, Arf1, Bnip3, Cct7,
Slc27a2, Actr3, Gdi2, Olfm4, Hspd1, Grb10, Hspa5, Tpi1, Tmed9, Rplp0, Hmgcs1, Sparc, Eef1a1, Cct6a, Tcp1, Ctsg, Wdr3, Uchl3, Ngp, Polr2g, A2m, Pttg1, Ear1, BC100530, Gnl3,
Cps1, Srgn, Rsl1d1, Ssr3, Hsp90b1, Aldoa, Gm12481, Tmsb10, Cct5, Scd1, Ctsz, Creld2, Ambp, Hpx, Npm1, Serping1, Pgk1, Tceal9, Serp1, H1f0, Rpl10, Aadac, Spcs2, GM19420, Rbp1,
Plac8, Mtm1, Irgm2, Fga, Srm, Lpl, Clptm1l, Hadh, Uqcrfs1, Ldha, Ywhaz, Slc25a4, Cyc1, Cox7a2, Lgals3, Timm23, Serpina10, Scd2, Eno1b, Lgals1, Nipsnap1, Cp, Akr1c19, Apoc2, Gm13430,
Pkm, Calr, Eif4a2, Pcbd1, Uba2, Ssr2, Serpina6, Hba-x, Vdac2, C1qbp, Tubb1, Eef1e1, Hspe1, Pfn1, Pdcd5, Gm13363, Manf, Rnaset2b, Pnp, Cct2, Apoa2, Scpep1, Lyz2, Ahsg, Rabggtb,
Hspa8, Ift140, Atp5mc3, Rgn, Zfp36l1, Ltf, Timm17a, Gm7334, Gm6756, Bdh1, Tmsb4x, F2, Lcn2, Apom, Apoe, Gm16374, Calm2, Kng1, Arf4, Rbp4, Rabggta, Fgb, P4hb, Igfbp1, Tmem230,
Hsp90ab1, Trf, Serpina1a, Cd5l, Oaz1, Ugt2b34, Mest, Nhp2, Ifitm3, Psmb5, Rsad2, Gpam, S100a9, Dnajc12, Nucleolin, Serpinc1, 1110038B12Rik, Ifitm2, Stfa2l1, Degs1, Bex1, Apcs, Mdh2, Cstb

Down-regulated or lower (301):
Abcb6, Acp1, Acp5, Acsl5, Ago2, Ahsp, Alad, Alas2, Alb, Amfr, Ampd2, Anapc5, Anp32b, Apof, Aqp1, Arf5, Arrb1, Asf1b, Asns, Atp5if1, Atp5pd, Bhmt, Birc5, Blvrb, Bnip3l,
Bpgm, Bsg, C1qtnf12, Ca3, Casp2, Cat, Cbx3, Ccna2, Ccnb2, Ccnl1, Cd24a, Cdc25b, Cdc42ep3, Cdr2, Cdt1, Cited4, Cks2, Cldn13, Clec1b, Clic4, Cox6a1, Cox6b1, Cox6b2, Cox6c, Cpox,
Creg1, Ctbp1, Ctcf, Ctla2a, Ctse, Cyb5a, Dck, Dek, Dhrs11, Dnajb1, Dnajc9, Eif3f, Eif3k, Emilin2, Epb42, Epor, Erdr1x, Ermap, Ero1a, Fam117a, Fau, Fbxo5, Fech, Fen1, Fermt3,
Fignl1, Fth1, Fzr1, Gata1, Gclm, Gfi1b, Gid8, Glo1, Glrx5, Gm10268, Gm10269, Gm10335, Gm10709, Gm10923, Gm11702, Gm12508, Gm16867, Gm2710, Gm5805, Gm6402, GM6453, Gm8203, Gmnn, Gpx1, Gpx4,
Grina, Gstt1, Gucd1, Gypa, H2ac23, H2ax, H2bc22, H3f3a, H3f5, Hba-a2, Hbb-b2, Hebp1, Hemgn, Hirip3, Hmbs, Hmgb1, Hmgb2, Hmgb3, Hmgn2-ps1, Hprt1, Icam4, Ifrd2, Isca1, Josd2, Kcnn4,
Kel, Klf1, Lig1, Lmo2, LOC100503055, LOC100503721, LOC630855, Luc7l3, Magoh, Malat1, Marchf2, Mcfd2, Mcm5, Mcm6, Mcm7, Mgst3, Mindy2, Mir682, Mki67, Mpo, Mppe1, Mt2, Myl6, Nanp, Ncapd2,
Ncoa4-ps, Ndufa3, Ndufb10, Nfe2, Nup210, Nusap1, Nxpe2, Oaz1-ps, Odc1, Pabpc1, Pabpc4, Paics, Pcna, Pdia2, Pf4, Phf10, Pigq, Plaat3, Plek, Plin2, Plk1, Pnpo, Ppbp, Prdx2, Prdx3,
Prim1, Prkar2b, Prr13, Cap1, Ptdss2, Rbbp4, Rbm38, Rfc4, Rgcc, Rgs10, Rgs18, Rhag, Rhd, Rpa1, Rpl10a, Rpl13, Rpl13a, Rpl14, Rpl14-ps1, Rpl17, Rpl18a, Rpl19, Rpl21, Rpl22, Rpl22l1,
Rpl23, Rpl23a, Rpl26, Rpl27a, Rpl28, Rpl3, Rpl31-ps12, Rpl32, Rpl35, Rpl35a, Rpl36, Rpl36a, Rpl37a, Rpl38, Rpl39-ps1, Rpl4, Rpl41, Rpl5, Rpl8, Rpl9, Rplp1, Rplp2, Rps10, Rps11, Rps12,
Rps14, Rps16-ps2, Rps17, Rps18, Rps18-ps6, Rps19, Rps2, Rps21, Rps23, Rps24, Rps26, Rps27, Rps27rt, Rps28, Rps29, Rps3, Rps3a1, Rps4x, Rps5, Rps6-ps4, Rps7, Rps8, Rpsa, Rrm1, Sdcbp,
Sdhb, Sec61g, Serpina1c, Sh3yl1, Slbp, Slc16a1, Slc29a1, Slc2a1, Slc38a5, Slc3a2, Slc43a1, Slc4a1, Smc4, Snhg8, Snrpe, Snrpg, Snx17, Snx3, Sord, Sppl2b, Spta1, Add1, Stmn1, Sult1a1, Tal1,
Tcea1, Tfdp2, Tfrc, Thbs1, Tma7, Tmem14c, Tmod1, Tprg1l, Trim10, Trim59, Tsc22d1, Tspan33, Tuba1b, Tubb5, Tyms, Ubac1, Ubb-ps, Ubc, Ube2c, Uhrf1, Urod, Usp1, Xist, Ybx3, Yipf4,
Zfp36l2

Gene list: Zfp36l2 deficiency mouse GSE15146 sample 180
Study: GSE15146
